# Perturb_15861_KD_ETS1_SRP270313

Organism: Homo sapiens
Source: Harmonizome dataset PerturbAtlas Signatures of Differentially Expressed Genes for Gene Perturbations
Set type: gene perturbation
Association: gene-gene perturbation associations by differential expression of gene A following perturbation of gene B
Measurement: gene expression by RNA-seq

KD perturbation targeting ETS1 in Rh41 cell line (Study accession: SRP270313) (PerturbAtlas)

Increased expression (100):
- MYOM1 (myomesin 1)
- CHRNG (cholinergic receptor nicotinic gamma subunit)
- MYL11 (myosin light chain 11)
- CSRP3 (cysteine and glycine rich protein 3)
- GREP1 (glycine rich extracellular protein 1)
- NCALD (neurocalcin delta)
- SRL (sarcalumenin)
- PLPPR2 (phospholipid phosphatase related 2)
- DOT1L (DOT1 like histone lysine methyltransferase)
- COX7A1 (cytochrome c oxidase subunit 7A1)
- KLHL30 (kelch like family member 30)
- PITPNM3 (PITPNM family member 3)
- TNNI2 (troponin I2, fast skeletal type)
- TNNT3 (troponin T3, fast skeletal type)
- SIRT2 (sirtuin 2)
- MFAP4 (microfibril associated protein 4)
- NEU4 (neuraminidase 4)
- SLC16A2 (solute carrier family 16 member 2)
- SLC15A3 (solute carrier family 15 member 3)
- LRCH4 (leucine rich repeats and calponin homology domain containing 4)
- CCDC141 (coiled-coil domain containing 141)
- RIPOR2 (RHO family interacting cell polarization regulator 2)
- MYBPC2 (myosin binding protein C2)
- SYNPO2L (synaptopodin 2 like)
- MAP1LC3C (microtubule associated protein 1 light chain 3 gamma)
- RAB11FIP4 (RAB11 family interacting protein 4)
- HR (HR lysine demethylase and nuclear receptor corepressor)
- RD3 (RD3 regulator of GUCY2D)
- TNNC1 (troponin C1, slow skeletal and cardiac type)
- TNNC2 (troponin C2, fast skeletal type)
- LDB3 (LIM domain binding 3)
- MYH3 (myosin heavy chain 3)
- MYH8 (myosin heavy chain 8)
- COL24A1 (collagen type XXIV alpha 1 chain)
- GPR37 (G protein-coupled receptor 37)
- CAPN6 (calpain 6)
- SMPX (small muscle protein X-linked)
- MYPN (myopalladin)
- DOK7 (docking protein 7)
- CKM (creatine kinase, M-type)
- CBLN2 (cerebellin 2 precursor)
- CACNA1S (calcium voltage-gated channel subunit alpha1 S)
- MYOG (myogenin)
- SLC12A7 (solute carrier family 12 member 7)
- PPM1H (protein phosphatase, Mg2+/Mn2+ dependent 1H)
- C7 (complement C7)
- SAMD11 (sterile alpha motif domain containing 11)
- FAM107A (family with sequence similarity 107 member A)
- MVB12B (multivesicular body subunit 12B)
- GBP2 (guanylate binding protein 2)
- CASQ2 (calsequestrin 2)
- TRIM54 (tripartite motif containing 54)
- MRAS (muscle RAS oncogene homolog)
- AFAP1L2 (actin filament associated protein 1 like 2)
- AJM1 (apical junction component 1 homolog)
- KLHL41 (kelch like family member 41)
- ADGRA1 (adhesion G protein-coupled receptor A1)
- SYN2 (synapsin II)
- C4orf54 (chromosome 4 open reading frame 54)
- IGFBP5 (insulin like growth factor binding protein 5)
- PALMD (palmdelphin)
- ST6GAL2 (ST6 beta-galactoside alpha-2,6-sialyltransferase 2)
- LMOD3 (leiomodin 3)
- CREB3L2 (cAMP responsive element binding protein 3 like 2)
- ACTN2 (actinin alpha 2)
- ABLIM3 (actin binding LIM protein family member 3)
- PPFIA4 (PPFI scaffold protein A4)
- H6PD (hexose-6-phosphate dehydrogenase/glucose 1-dehydrogenase)
- MYLK4 (myosin light chain kinase family member 4)
- XIRP1 (xin actin binding repeat containing 1)
- NECTIN1 (nectin cell adhesion molecule 1)
- ITGB2 (integrin subunit beta 2)
- APOBEC2 (apolipoprotein B mRNA editing enzyme catalytic subunit 2)
- THNSL2 (threonine synthase like 2)
- TFAP2B (transcription factor AP-2 beta)
- SMYD1 (SET and MYND domain containing 1)
- MYL1 (myosin light chain 1)
- HJV (hemojuvelin BMP co-receptor)
- SEC24D (SEC24 homolog D, COPII component)
- STC1 (stanniocalcin 1)
- PDE4DIP (phosphodiesterase 4D interacting protein)
- ARPP21 (cAMP regulated phosphoprotein 21)
- PARM1 (prostate androgen-regulated mucin-like protein 1)
- RGL4 (ral guanine nucleotide dissociation stimulator like 4)
- UNC45B (unc-45 myosin chaperone B)
- TMEM63C (transmembrane protein 63C)
- MYL4 (myosin light chain 4)
- RXRG (retinoid X receptor gamma)
- HRC (histidine rich calcium binding protein)
- HSPB3 (heat shock protein family B (small) member 3)
- RPRM (reprimo, TP53 dependent G2 arrest mediator homolog)
- MAPK10 (mitogen-activated protein kinase 10)
- SLC24A3 (solute carrier family 24 member 3)
- MYBPH (myosin binding protein H)
- TNRC18 (trinucleotide repeat containing 18)
- COL5A3 (collagen type V alpha 3 chain)
- MYOZ2 (myozenin 2)
- MYMK (myomaker, myoblast fusion factor)
- CACNG6 (calcium voltage-gated channel auxiliary subunit gamma 6)
- MYOM3 (myomesin 3)

Decreased expression (100):
ADCYAP1 FAM131B SPRY4 TCHH AKR1C3 SEZ6 ROBO4 CCM2L SOX9 LAPTM5 NDRG1 LMO2 TES C12orf75 PLXNA4 ETV4 BMP4 CYRIA TUFT1 IGFBP6 STX3 PLK2 NQO1 GMFG LOX
PTPRE GPSM3 ALDH9A1 THBS1 RAB3B SHROOM4 APOBEC3B SLC2A9 DUSP6 CADM4 NTM ASIC2 ARHGAP19 VSIG10 TLE4 CACNA1G LTBP2 PIK3CD TMEM233 IL27RA PIK3AP1 SH3TC1 RUNX2 ST3GAL1 MYO5B
ITGA6 TLL2 S100A16 TNXB RGS16 PLAU NOG TMEM132B HS3ST3A1 APOE CAV2 OLFML3 ST6GAL1 CDH18 IQCJ-SCHIP1 PPP1R26 LAMB3 COL27A1 CPXM1 TRAPPC8 SPRED3 SFRP4 EMP1 PFKP CAV1
NBPF3 MAFF RASGRF1 CEP41 ENG FLT1 ELMOD1 TXNDC12 COL2A1 EPHB1 RASIP1 GALC PSAT1 DDAH1 B4GALT3 HMOX1 ARFGEF3 DMBT1 TIMP3 SLC7A7 FADS3 NPAS1 NNMT EGLN3 DSCAM
